A549_Alendronate sodium trihydrate_10nM_24h
Homo sapiens, Harmonizome dataset Sci-Plex Drug Perturbation Signatures

Alendronate sodium trihydrate 10nM perturbation in A549 cell line at 24h timepoint (Sci-Plex)

Set type: drug perturbation
Association: gene-drug perturbation associations by differential expression of gene following drug perturbation
Measurement: gene expression by RNA-seq

Increased expression (500):
FTL, GAPDH, ALDH3A1, KPNB1, AKR1C3, FTH1, AGR2, ATP2B1, ENO1, FLNB, MUSK, PCYOX1, ANXA1, CENPF, PRRC2C, ALCAM, MKI67, NPAS2, CENPP, AKR1C2, RPL8, SIPA1L3, RPS6, CNOT1, KRT8,
GCLC, MAP7, HSP90B1, NUCKS1, NR6A1, CEP128, KRT18, FANCA, NIPBL, UGDH, BRCA1, SNRPB, TGOLN2, BSG, ACACA, PLEC, ROCK2, PAFAH1B1, RPS8, TM4SF1, UBL4A, AP2B1, TACC1, ITFG1, RNASE12,
MGST1, TBC1D5, IGF2BP3, STK24, CLU, CALR, CCT7, CALM1, DHDDS, SYNE2, RPS2, TOP2A, TPM3, EEF1D, EXOC6B, NAP1L4, SETD5, STRN3, RSF1, STAG2, RPL37A, ECT2, PRPSAP2, RPS17, TCF7L2,
RRBP1, HUWE1, MAP1B, HSP90AB1, ZSWIM6, ZNF367, CDC42SE2, NCAPG2, ARHGAP11A, PTMS, RPLP2, SH3D19, SCFD2, CLDN2, PRELID2, VPS13A, TMSB10, HNRNPU, ASPH, RPS3, KDELR1, MMS22L, SMAD3, EXT1, SLC3A2,
EIF5B, SMC4, VDAC1, PTP4A2, ASPM, PACSIN2, MAPKAP1, PIGL, HMGA1, RPL38, RPL30, SCARB1, RERE, KIF5B, ITGB5, PRRC2B, MTHFD1, SUZ12, HNRNPA1, EIF4G3, SLC7A11, TMPO, CDC42BPB, EIF5AL1, PDE7B,
ATRX, PTGES2, ARRB1, AFAP1, TBC1D4, ST3GAL3, FAF1, LMNA, DCBLD2, GCLM, RTTN, DENND1B, MYADM, SFXN1, PPP3CA, AKR1B10, SRBD1, GNPDA1, EIF2S3, TRIM37, EIF4G1, BAZ1A, HADHA, RPL37, SBF2,
SEMA4B, PPME1, ABCC1, POLK, ATP2A2, TKT, ATXN2, PSMD8, LASP1, IRS2, ATRN, METTL2A, PSMD1, ANLN, RBBP6, CKAP5, RBMS2, MED14, CLTC, ZNFX1, TAF15, R3HDM1, SYNJ2, ARHGAP11B, CANX,
DENND4C, RDH11, SH3KBP1, PA2G4, HSP90AA1, DIS3L2, CLASP1, NARS2, RAB33B, SEC61A1, NUDCD3, PSMB7, KIF18B, ACIN1, PRIM2, TMEM165, SF3A3, CRYBG3, SNRPA, FADS2, SRPK2, KIF21A, KIF20B, LDHA, TMTC3,
RPS6KA3, PRKCA, CLIP1, HEATR1, UBE2R2, CLIC1, ZRANB3, ACTR3, GALNT2, NCAPD2, SLX4IP, AK1, MORC4, RUVBL2, YIF1B, RPL39, ANKRD26, MED13L, TTC17, CENPM, NUSAP1, FKBP3, BCOR, MARCHF6, SIK3,
CTTN, PCBD2, BCL11B, XRCC2, UBASH3B, FAM120A, GPAT3, ATP2B4, EIF2AK1, LOC112694756, PDIA3, DAD1, EPAS1, TMEM131, ATP5F1B, CTNNA1, TMCC1, RFX2, NRCAM, ATL3, TET3, CIZ1, SPTBN1, ELOF1, CREB1,
SRGAP2, KIF14, AARS1, NUP98, AAK1, CTBP2, DNAJC5, PTPN9, JARID2, CHD1, ACTG1, MRPS23, CENPE, UQCRQ, MTREX, NFATC2, DIAPH1, SMC1A, PPDPF, CCDC47, MAVS, PBRM1, MAGED1, NDUFA1, NOP58,
CHD3, RPLP0, LRIG1, DARS1, WDFY2, DYNC1LI2, PLD5, HNRNPC, SYNGAP1, FBXW8, LNX1, DNM1L, DFFA, AKR1C1, LRRFIP1, RHOC, SFPQ, UGGT1, DPEP2, CADM1, MAP3K5, WNK1, GRB2, CA12, REEP3,
NEDD4L, VCP, CTCF, TTC23, GRAMD1B, NIN, ZC3HC1, COX8A, RRP12, AREG, IDS, PSMD14, EEA1, CERT1, SNRPA1, MYO9B, BBX, PEAK1, PPM1G, CMTM8, YJU2B, ABTB3, SH3PXD2B, MPHOSPH6, CPLX2,
KTN1, NOPCHAP1, NCKAP1, MTCL1, USP40, MRPL20, ATP6V0A1, TLR6, RARB, CDKAL1, USP37, IDE, FIS1, EPB41L2, MNX1, SNX29, SMOX, NCOA2, MYEOV, SUMO1, BLTP2, TAF3, PIGS, SFI1, RAD21,
HNRNPAB, HDGF, PBK, ASF1B, GTF3C2, YWHAB, PUM3, NSRP1, REXO4, CCT4, AP2S1, ASTN2, RPS14, PRKAR2A, RALA, PTPN11, RFWD3, ZC3H7A, TFDP2, MICU1, ABL1, GMPS, SMNDC1, ZDHHC5, AURKA,
CDK5RAP2, LRRC20, TEX10, CKAP4, TMX2, NXPE3, USP54, PLCD3, TANGO6, ARL4C, DOCK10, UTP20, PROS1, MPZL1, RNF217, ELOB, WDHD1, KAT6B, CEP152, REPS1, TBC1D16, PMS2, SET, MASTL, DNAJC7,
FUCA2, SLC35A4, SLMAP, RPL27A, ABLIM1, EIF3B, LARGE1, HGD, DCP1A, MAML2, SLC38A10, DNAJC10, DHX9, GPATCH2L, H1-10, GPBP1, TUBA1B, EML1, PTMA, ANAPC10, CEP120, PRR11, TLN1, ZFAND3, SREBF1,
DEK, TMEM97, GNAQ, STOM, RNASE3, DOCK7, DDX5, CXXC1, EIF3H, FBH1, RPS4X, CACNA2D1, LARS2, AMBRA1, B4GALT5, PITPNB, UCK2, LIMCH1, HSPB1, FBXO11, ATP6AP2, PIR, ANP32A, TGIF1, HSD17B4,
AFDN, SLF1, KMT2C, SYNGR2, MPZ, NIPSNAP2, LRPPRC, NOLC1, DIDO1, GOLGB1, MIA3, TBC1D2B, TGFBRAP1, KHDRBS1, ARID2, INVS, NRAS, TNPO1, JAG1, S100PBP, PSME3IP1, UBE2D2, ATL2, UBTD2, ATP5F1A,
ZFP91, SSRP1, ZNF721, ANKRD13D, SLC47A1, MSL2, CNST, RYK, CCDC138, GNS, PANK3, FLNA, IP6K1, ATAD5, CRTAP, NOP56, PIGT, DENND1A, SF3B6, WDFY1, EXOSC5, EIF5, COPE, B4GALT4, EPDR1

Decreased expression (500):
PDE4D, KYNU, GPCPD1, GPRC5A, NFAT5, ABCC3, TPM4, ZBTB20, ARHGAP26, LPGAT1, IMMP2L, GPATCH8, RHPN2, BMPR1B, PAPPA, EPHX1, CUX1, CNTNAP3B, NRG1, CACNA1D, IGF1R, SPIDR, FN1, TXNRD1, UBA2,
LRMDA, IGFBP4, ZNF638, GOLGA4, AKAP12, CMIP, MUC5B, VCL, SLC23A1, EML4, NUMB, ZBTB38, SHANK2, FHIT, EPS8, AGAP1, MLPH, GBE1, FAM107B, PLEKHH2, PTGR1, ARFGEF1, WWTR1, NFIA, MUC5AC,
RTN4, SETD2, RBM47, NQO1, CP, USP32, PTK2, EVA1C, SLC22A3, TBC1D8, RDX, TNFRSF10B, ASAP1, TRIO, PDE3A, HERC2, PM20D1, RNF19A, SLC7A5, WSB1, NINL, LGR4, KIF13A, PLA2G4A, RBM6,
EFNA5, AP3B1, NCOA7, SEC11A, ARHGEF28, ETFA, ASH1L, WWOX, SLC38A2, THSD7A, PCED1B, PSEN1, POTEF, G3BP1, CYP24A1, PTPRK, KANSL1, PDE10A, ARFGEF2, USP34, TNRC6B, TCF25, DIAPH2, MBNL1, HERC4,
GLIS3, ST6GAL2, AXL, MISP, PCDHB16, COP1, SSH2, UBE2E2, NCOA1, COL4A5, SLC12A2, FAT1, NSD2, MAML3, PIKFYVE, FNDC3B, THSD4, CPLANE1, VPS13B, TXN2, TM9SF3, COBL, BCL2L1, PDE8A, ANK3,
ATP1B3, RBM5, ABCC4, C2CD5, LUC7L, WAC, PLCB1, EIF2AK2, UBE2K, PRPF3, PACS1, AKIRIN1, RPL32, MTUS1, MYCBP2, ZFAND6, PLCB4, TMBIM6, NCOR1, IGSF1, NR4A1, PRC1, AKT3, PTPN4, SPATS2L,
GNB1, TAOK3, TMEM245, CYFIP1, RAB11FIP1, NECTIN2, CREBBP, GALNT10, LDLRAD4, SMAD2, MYO1B, PTPRM, NCOA6, SENP5, GRN, CEACAM6, RPS11, GFPT1, SHTN1, RPL13A, IREB2, AKAP13, DHRS3, PTPN12, UBR1,
RBM23, GPC6, FCHSD2, NCOA3, SREBF2, ACOT9, SP3, EFTUD2, ACACB, RPL29, RRAS2, HNRNPUL1, CRIM1, PON2, MYO6, ATAD2B, TJP1, FGG, CSGALNACT1, PNPT1, COL4A3, UBTF, LSM14A, IQCB1, MAPK1IP1L,
ADAMTS10, LRCH3, ZNF652, TNRC18, APP, UBE3C, FOXK2, ITGA3, PDS5A, TECPR2, PDLIM5, SLC45A4, FOSL1, FGD6, UBAP2, WWP1, DNAAF9, FCGBP, CAMK1D, RNF130, HERC1, DDX56, RPN2, SCAF11, RARS1,
ANO6, GAPVD1, RPS19, SLC38A1, NR4A2, ESYT2, NAMPT, GNE, AFF1, SRRM1, MAPK8, CDC123, PKM, STAM2, PPP6R3, RBFOX2, DAPK1, PRKAG1, OSGIN2, ARID1B, GTF2F1, TMTC2, CFDP1, LRRFIP2, MACROD2,
MBTPS1, CD63, PSMD12, LONP1, EPC1, RBMX, SPATA7, KMT5B, RAB3GAP2, PER2, TENT2, PHACTR4, ATRAID, ITGB1, ATXN10, CCDC146, ARF4, PARD3B, NPLOC4, IL13RA1, DCUN1D4, LMO7, CNTNAP3, SPPL2A, NEDD4,
RETREG3, EPN2, BLVRB, IMMT, NFX1, PEX14, MGAT5, IGF2BP2, ETV6, RORA, CEBPZOS, MAP3K14, TMC5, LGALS12, PTEN, SKIL, FOXJ3, CLASRP, MFF, PPP6R2, FAM177A1, APBB2, TUBB6, FNDC3A, FMNL2,
NEMF, PTPRA, MAP3K13, RPSA, TMEM184A, CHD8, STXBP3, ANXA7, PLEKHA7, TPT1, ZNF704, SSH1, ABCC5, CNKSR3, CAMK2D, BORCS5, SQSTM1, BICC1, KIFC3, TFPI, RASEF, TTF1, IPO9, CAV1, SCYL1,
SREK1, STIM1, KLHL24, MED13, CNNM2, TCP11L1, SYAP1, CADM2, USP9X, FRMD3, DSCAML1, VPS41, OSTM1, BMPR1A, AGFG1, TRAM1, ANKIB1, CHSY1, PITPNC1, NRP1, CAMSAP2, SLC2A13, STIL, DUSP5, GAK,
TTC7A, EYA4, ATXN1, HECTD4, MARCHF5, MAGT1, RPS25, YWHAQ, SPACA6, PHYKPL, MDFIC, ZKSCAN1, AHCYL2, TP53, ITFG2, COL5A2, URI1, DENND4A, FGL1, BIRC6, CCNI, MAP2K4, SNRNP70, NPRL3, DPYSL2,
ARIH1, MKLN1, TUBGCP5, NBEA, GCC2, RFX3, MAP3K8, PIN4, C2orf42, LTBP4, RAB11FIP3, HNRNPM, KLHL5, UPF3B, RNF115, SEPTIN9, HELZ, TMEM156, PTPRG, PDGFD, EML2, TMEM117, RIOK3, CHMP1A, NUP210,
ALPK2, SLC2A3, ASCC1, NACC2, TUBD1, PCLO, CST1, MYO18A, TBL1X, DOCK4, DENND6A, VPS28, RILPL1, STAT3, WDR41, PLPP1, TLK2, PHF20, CEMIP2, PPP1R13B, PMEPA1, BMERB1, PDE1C, FGA, DCDC1,
ZBTB4, EPB41L4A, RHOQ, NAP1L1, SRC, PCMTD1, POLR1A, ELF2, CABLES1, YPEL2, N4BP2, SLC35E1, KIF11, SF3B2, VEZT, WDR59, FKBP10, BAX, UBXN4, MRPS35, AKAP11, GCNT3, CEP41, FAF2, SLC49A4,
CATSPERB, DCLK2, NR2C1, RPTOR, SEPTIN6, PLEKHA5, PCSK6, UNC93B1, CLIP2, PKN1, TIMP2, CTNNBL1, BABAM2, SEC63, YY1AP1, RLF, SPINT2, AUH, ATP9A, FBXL20, GOLPH3L, BHLHE40, GRB10, ZNF518A, SCO1,
CAPNS1, PPM1B, UNC13A, KIF1B, MEGF9, RAB35, TBC1D12, INO80D, UHRF2, MAP4K3, ERC2, MEF2D, AKR1B1, IFT140, SLC16A3, PIK3CA, MAN2C1, FBXL2, ALG8, SPRED1, SEZ6L2, ST7L, RAPGEF2, DNMBP, ZFYVE9
